Organism: Homo sapiens
Source: Harmonizome dataset Carcinogenome Chemical Perturbation Carcinogenicity Signatures
Set type: small molecule perturbation
Association: gene-small molecule perturbation associations by differential expression of gene following small molecule perturbation
Measurement: gene expression by L1000 assay

Increased expression (95):
- SLC75A1 (solute carrier family 75 member 1)
- AGR2 (anterior gradient 2, protein disulphide isomerase family member)
- AGL (amylo-alpha-1,6-glucosidase and 4-alpha-glucanotransferase)
- RRS1 (regulator of ribosome synthesis 1)
- CNRIP1 (cannabinoid receptor interacting protein 1)
- RELB (RELB proto-oncogene, NF-kB subunit)
- FHL2 (four and a half LIM domains 2)
- ACAA1 (acetyl-CoA acyltransferase 1)
- CHSY1 (chondroitin sulfate synthase 1)
- PDIA5 (protein disulfide isomerase family A member 5)
- BAMBI (BMP and activin membrane bound inhibitor)
- DPY19L4 (dpy-19 like 4)
- SYNGAP1 (synaptic Ras GTPase activating protein 1)
- GET1 (guided entry of tail-anchored proteins factor 1)
- MAN2B2 (mannosidase alpha class 2B member 2)
- DNAJC10 (DnaJ heat shock protein family (Hsp40) member C10)
- CD5L (CD5 molecule like)
- ANKRD10 (ankyrin repeat domain 10)
- CASP7 (caspase 7)
- SLC20A1 (solute carrier family 20 member 1)
- DHCR7 (7-dehydrocholesterol reductase)
- ADNP (activity dependent neuroprotector homeobox)
- TMEM168 (transmembrane protein 168)
- TRIM9 (tripartite motif containing 9)
- MAK16 (MAK16 homolog)
- CAPRIN2 (caprin family member 2)
- ERMP1 (endoplasmic reticulum metallopeptidase 1)
- PFDN2 (prefoldin subunit 2)
- CEMIP2 (cell migration inducing hyaluronidase 2)
- TSPAN13 (tetraspanin 13)
- CETP (cholesteryl ester transfer protein)
- TMEM135 (transmembrane protein 135)
- ZMIZ1 (zinc finger MIZ-type containing 1)
- LY75-CD302 (LY75-CD302 readthrough)
- YY1AP1 (YY1 associated protein 1)
- COL4A1 (collagen type IV alpha 1 chain)
- CENPE (centromere protein E)
- ARFGEF1 (ARF guanine nucleotide exchange factor 1)
- SERINC1 (serine incorporator 1)
- GAK (cyclin G associated kinase)
- PLS1 (plastin 1)
- CCP110 (centriolar coiled-coil protein 110)
- RNFT1-DT (RNFT1 divergent transcript)
- CENPC (centromere protein C)
- METTL3 (methyltransferase 3, N6-adenosine-methyltransferase complex catalytic subunit)
- ZNHIT6 (zinc finger HIT-type containing 6)
- CCNA1 (cyclin A1)
- DYNC1H1 (dynein cytoplasmic 1 heavy chain 1)
- GCC2 (GRIP and coiled-coil domain containing 2)
- FAM3C (FAM3 metabolism regulating signaling molecule C)
- SCD5 (stearoyl-CoA desaturase 5)
- HLTF (helicase like transcription factor)
- EXOSC10 (exosome component 10)
- TASOR2 (transcription activation suppressor family member 2)
- TM2D3 (TM2 domain containing 3)
- YTHDF3 (YTH N6-methyladenosine RNA binding protein F3)
- MAGED1 (MAGE family member D1)
- EMID1 (EMI domain containing 1)
- PIGG (phosphatidylinositol glycan anchor biosynthesis class G (EMM blood group))
- PROSER1 (proline and serine rich 1)
- POPDC3 (popeye domain cAMP effector 3)
- LGALS3BP (galectin 3 binding protein)
- ADCY7 (adenylate cyclase 7)
- DCP2 (decapping mRNA 2)
- ATP2B1 (ATPase plasma membrane Ca2+ transporting 1)
- COL5A2 (collagen type V alpha 2 chain)
- CKAP2 (cytoskeleton associated protein 2)
- SS18 (SS18 subunit of BAF chromatin remodeling complex)
- SUCLA2 (succinate-CoA ligase ADP-forming subunit beta)
- SECISBP2 (SECIS binding protein 2)
- GGH (gamma-glutamyl hydrolase)
- SP3 (Sp3 transcription factor)
- DCPH1 (damage control phosphatase 1)
- CEP170 (centrosomal protein 170)
- B4GAT1 (beta-1,4-glucuronyltransferase 1)
- GTF3C3 (general transcription factor IIIC subunit 3)
- LSM8 (LSM8 homolog, U6 small nuclear RNA associated)
- ATP6V1H (ATPase H+ transporting V1 subunit H)
- INPP4B (inositol polyphosphate-4-phosphatase type II B)
- MBNL2 (muscleblind like splicing regulator 2)
- MTX2 (metaxin 2)
- OBI1 (ORC ubiquitin ligase 1)
- CTR9 (CTR9 component of Paf1/RNA polymerase II complex)
- TMEM131 (transmembrane protein 131)
- SEH1L (SEH1 like nucleoporin)
- MAD2L1 (mitotic arrest deficient 2 like 1)
- LRP10 (LDL receptor related protein 10)
- GNA15 (G protein subunit alpha 15)
- SFRP1 (secreted frizzled related protein 1)
- CCDC28A (coiled-coil domain containing 28A)
- TOP2B (DNA topoisomerase II beta)
- INSIG1 (insulin induced gene 1)
- PRKDC (protein kinase, DNA-activated, catalytic subunit)
- CEP43 (centrosomal protein 43)
- TAF1D (TATA-box binding protein associated factor, RNA polymerase I subunit D)

Decreased expression (289):
RGS2, RNF167, TRAPPC3, PGAM4, MSN, STXBP2, CLTB, MRPS15, HSPA8, ACOT9, TUBA4A, IFRD2, TUSC2, AGO1, TMEM115, MAPKAPK3, PHB2, APEH, FBXO31, PARP3, FGL2, ASCC1, ZMYM1, NFKBIA, TNFSF12-TNFSF13,
CCDC85B, PPIE, JPH2, ZNF205, ZMAT5, OXCT2, BAG1, ACSM1, RPS9, RRP9, SLC25A10, STK38, POMC, SLC25A6, SLC35C1, BPHL, COPS7A, CAMK1D, HEMK1, PARD6A, ITGA8, FKBPL, ABCB8, LRP3, SLC25A5,
KCNMB1, NANOS2, RPS6KA4, PSMD6, FKBP8, TRPC4, LSAMP, FPR2, TARS2, RPS6KB2, NGF, NLRX1, RRAGC, FOXF2, ZBED8, MATN4, DNAJC8, MS4A6A, PIK3R2, SDF2L1, TRMT1L, APOL3, TMEM223, MSRB1, SERGEF,
NINJ2, PODXL2, PITX3, DNTT, PARK7, EIF3L, ZFHX3, HIRIP3, LYL1, RNASEL, AOAH, GGA3, TLR8, GPR12, UCN, NELFE, RBM15B, TPI1, ZNF771, LHB, GET3, LYRM9, ATRIP, CCDC51, FOLR3,
CCNK, MUTYH, SF3A3, CLN6, CLEC4A, FABP3, PRRG2, ICAM4, CNMD, PTEN, GTF2H4, SYNJ2BP, S1PR2, PRSS50, GMPPB, FOXJ2, GUK1, FRAT1, TLR7, STX10, COL9A2, KRTAP1-1, ETV2, AP2M1, ZNF329,
ZNF688, UBA52, PRICKLE3, YBX1, RRAGD, FAM3A, TNRC6B, NFKBIL1, TUT1, INPP5B, LRFN3, GNB3, EXTL1, ARPIN-AP3S2, TRIM68, LOC102724594, WDR25, EXO5, ZXDA, TTLL12, UNC119B, EIF3G, MLLT1, RFX1, ZNF248,
SLC25A3, EXOSC4, ZBED1, NAA10, IGSF6, SSBP3, PEF1, REPS2, PRODH, TTC23, PPP1R11, GRB2, MMP17, DIXDC1, GCM1, ERI3, NRGN, CRYBA2, FBXL15, PRR15L, FGF18, IL23A, VSIG10, ITGA2B, TH,
CEL, PICK1, MAGI1, EML1, SSTR4, KIF1A, GPKOW, XRCC6, PGM5, MEA1, ZNF219, MDH1, MYBPC3, TOMM22, CLIP3, OR3A3, FAM149A, PCDHGA1, GJA3, TPSD1, RSPH14, APEX2, RIMS1, B4GALT7, NT5M,
SPHK2, TKT, TCEAL2, TMEM35B, ZHX3, ARRB2, DRC11, STARD3, SYP, PDCD1, TOR3A, SLC6A13, TRMT2A, MRM1, ZSCAN26, SLC2A4, SEMA6C, MRPL37, IFT70A, VASP, ATOSB, CLDN9, TAF13, LMOD1, EDN1,
MAP3K13, RPUSD2, AHCY, RYR2, TRIM39-RPP21, SEC14L4, RNASE6, MUC6, TRIM66, CLCN2, CRYAB, GP9, A4GNT, VWA5A, RPRM, TNS4, HSPA1L, USP5, LGALSL, EMG1, CACNB2, MTUS2, TMEM186, OGDH, RAB6B,
MRPL4, CDH10, MAP2K5, FKBP6, LTA, ZMYM4, COX7A2L, FZD10, SHMT1, KRT33A, HRH2, GDAP1L1, CCDC40, SAP30L, CRADD, ALPP, TBC1D22B, ERBB2, IP6K1, RARRES2, ATP6V0D1, SH3GL2, SIGLEC9, PCBP1, PCSK1N,
FSCN2, KANSL1L, ADAM15, BMP8B, GPSM3, TLN1, TOE1, HTRA2, PITPNC1, ABHD14A, COL9A1, IFNG, CHRNB2, RANBP3

Gene set: CRCGN015_MCF10A.WT.HP_24H:P12
megestrol 11.07 um perturbation at 24 h in MCF10A.WT.HP (Carcinogenome)
